# GK5

Organism: Homo sapiens
Source: Harmonizome dataset LINCS L1000 CMAP CRISPR Knockout Consensus Signatures
Set type: gene perturbation
Association: gene-gene associations by differential expression of gene A following perturbation of gene B
Measurement: gene expression by L1000 assay

glycerol kinase 5 (putative).  (NCBI Entrez Gene Database, 256356)

Increased expression (250):
IFITM1 BLTP2 SPON1 TNFSF10 SCNN1A MUC16 IFITM3 RAI14 ABCG2 DEFB1 COG7 JPT1 IFITM2 RNF167 MMP10 CA2 PAPSS2 TSPAN1 EFNA1 PODXL BHLHE41 ALDH1A3 RBM47 NVL NXN
BST2 MZB1 IGFBP2 TADA2A EPCAM PUF60 NDN CRABP2 KLK8 PXDN CHST15 KLF6 MALL ELF3 GPRC5A ACP5 PLAAT4 CLDN7 CETN2 MXRA5 KRT19 FOLR1 VAMP8 SLPI RARRES2
CASP10 TRAF4 MT1E CITED2 SIRT3 MME H2BC5 TCTA NCK1 INAVA ST6GAL1 ITM2C RCBTB2 EIF5B CP SEMA3B DHRS11 MBOAT7 NR2F2 EXT1 DNTT GPX1 ID1 SPARC NHERF1
RGCC WFDC2 OSR2 PCNA MYOF ID3 DHRS7 RARRES1 SLC22A4 NELL1 HOXB2 IVNS1ABP TRIB2 LYPD1 SERPING1 CFI CSTB PCK1 MT1G BPHL NBL1 SDF2 MMP11 FGFR1 MNAT1
FN1 LPAR6 CYB561 ASRGL1 FLNA GANAB DENND1B PHLDA2 MSMB SCARA3 ESR1 PLAAT3 AQP3 ADAM10 BPGM PDZK1IP1 ARID4A WT1 SKIC8 CARHSP1 CDH6 GALNT14 HSD11B2 COG2 CDH1
TMEM100 RALGDS DDR2 NPR1 CHKB PRDX2 VAMP5 NKX3-1 FXYD2 ATP6V1B1 CEACAM7 GNA11 PDLIM2 CLIC5 CD81 PLIN3 PMEPA1 HLA-DQA1 MYO5C CD9 OAT RGS10 TRIP6 CX3CL1 DLD
MCAM PDE9A GYPC KRT17 ZW10 C3 CTNS SMCO4 IGLL1 CHODL CASP1 CDC42EP4 MAMLD1 ANXA2P2 CYP1B1 GREB1 BAG3 UBE2L6 AEBP1 SLC6A8 MYH10 C1S KLK10 JUP MT1H
PRPF4 IL10RB THBS2 RBM3 EIF2S3 RANBP9 MCOLN1 PLK2 ISYNA1 TXNDC9 ALPP FASN CDC42 COL1A2 VWA5A SERPINB6 IFI27 CAPZB NR2F1 SH3TC1 SLC16A3 SIGIRR CAV2 ACP3 IFI16
DLST MDK UFM1 BBOX1 SORBS3 DENND2B NES PSAP PAEP DHRS9 RAB25 EMP1 MT1HL1 GALNT6 CPM IFIT1 MISP ARPC1B PAGE4 GNPTAB GAS2L1 EIF5A CD177 GAS6 NCKAP1L
ANXA11 PDLIM3 YBX3 BLVRB DDAH2 KRT18 EPHB4 FDX1 SLC44A4 IER5 CASP2 SDHD ISOC2 SCGB2A1 FGFBP1 CTDSPL P2RX4 MOCOS XIC TRIM14 TBC1D8 CSNK1E GRB7 SLC38A6 PTGES

Decreased expression (250):
BEX1, TFF3, DNAJA3, CD36, DIPK1A, SLC38A1, GATM, LYZ, NTRK2, DYNLL1, TSPYL5, BEX3, S100A8, ENC1, PHACTR2, ENPP1, RNF128, ATP8A1, HSD17B2, ZBTB18, GPX2, MAP7, SLC39A14, ALCAM, CHI3L1,
TESC, PLPPR4, PRSS3, PKIA, PPIF, PLCB4, PENK, LMO3, FGFR3, LGR5, MTCL1, PCP4, ELF5, GSTM3, CCP110, RPS4Y1, COL9A2, TYRP1, EREG, RELN, GOLGA8A, SLC7A1, TNFAIP6, ADGRL2, GNG11,
NAV2, ARG1, SNX7, SNAP25, CST3, NRN1, ANKRD27, APOD, RELB, CXCL14, FRY, G3BP1, NIBAN1, QKI, S100P, SPOCK1, SDC2, CEP15, BASP1, PRAME, KLF9, TGFBI, CEACAM6, TSPAN8, ZBTB38,
TIMM9, MORC4, CRISP3, SOX9, GPRASP1, MAN2A1, ELAPOR1, GOLIM4, HMGCS2, UAP1, PLEK, S100A12, TMED3, MANSC1, STC2, DHRS2, HPGD, GAD1, TLE4, RASGRP3, DLK1, RORA, MFAP3L, SAMSN1, DKK4,
STK38L, RLIG1, EPB41L4B, PLS3, MARCHF3, CCL15, GGH, PARP8, NFAT5, SYT1, VEGFC, ABAT, ELANE, ENTPD4, APMAP, IL1RN, IPCEF1, PTGS2, SACS, CD302, LARP6, ITM2A, SOCS1, WSB2, IL6,
PDZRN3, TRMT13, P2RY14, RAB33A, PAX5, SPINK1, PLBD1, SLC75A1, GCA, PIK3R1, DEFA5, CCR7, TAC1, ATP6V0A1, MNDA, GRIA2, TCN1, SYNM, SLC29A1, MAPK6, TSPAN13, DDAH1, PIGK, F13A1, TULP4,
OS9, ZNF117, ZNHIT6, AKT3, SOBP, STK39, ABCC1, KAT2B, GPNMB, MYBL1, CST7, TWIST1, DOCK9, ZNF267, GPR183, MAGEA3, MYBPC1, TENT5A, SERPINI1, XYLT1, DMD, CYP39A1, NOTCH2NLA, CPQ, ZNF107,
GREM1, GLS, ACSL1, GOLT1B, RGS4, RSBN1, CHI3L2, FGR, DCUN1D4, ARHGAP5, TMED5, GBP1, COL14A1, ARB2A, RBL2, USO1, QPCT, AZU1, CXCL5, NSF, RNPS1, SNAP91, CRP, PPP1R3C, DCLK1,
GALNT10, CHRNA3, MBL2, GSDMB, HOMER1, ANK2, RHOBTB3, ANKRD46, SLC19A2, DNAJB14, LEPR, CTSL, GPC3, DDX3Y, SPRY2, NR1D2, CTSG, PLA2G2A, PANK3, CDK13, LAMP5, STAT1, PIK3CB, DEFA4, PRRC2C,
PPM1H, GZMH, CYB5A, ADO, TBC1D5, CST4, HYOU1, DNAJC3, PNMA2, KCNMA1, ISL1, KDM5D, SFRP1, SLC17A7, HBB, MGAM, TMEM147, IRS1, TUBB2B, CADM1, CREB3L2, GRB10, AREG, WWOX, APOLD1

Link: https://ncbi.nlm.nih.gov/gene/256356
